Filgotinib_NCI-H596
Homo sapiens, Harmonizome dataset Tahoe Therapeutics Tahoe 100M Perturbation Atlas

Filgotinib perturbation in NCI-H596 cell line (Tahoe Therapeutics)

Set type: drug perturbation
Association: gene-drug perturbation associations by differential expression of gene following drug perturbation
Measurement: gene expression by RNA-seq

Increased expression (100):
- VIM (vimentin)
- PDE4D (phosphodiesterase 4D)
- DCBLD2 (discoidin, CUB and LCCL domain containing 2)
- SPTBN1 (spectrin beta, non-erythrocytic 1)
- SEMA3A (semaphorin 3A)
- JMJD1C (jumonji domain containing 1C)
- MMP12 (matrix metallopeptidase 12)
- BCAS3 (BCAS3 microtubule associated cell migration factor)
- CD55 (CD55 molecule (Cromer blood group))
- GAPDH (glyceraldehyde-3-phosphate dehydrogenase)
- P4HA1 (prolyl 4-hydroxylase subunit alpha 1)
- CCSER1 (coiled-coil serine rich protein 1)
- GPC6 (glypican 6)
- FTH1 (ferritin heavy chain 1)
- NRG1 (neuregulin 1)
- IMMP2L (inner mitochondrial membrane peptidase subunit 2)
- APP (amyloid beta precursor protein)
- PRELID2 (PRELI domain containing 2)
- ATP2B1 (ATPase plasma membrane Ca2+ transporting 1)
- MAP4K4 (mitogen-activated protein kinase kinase kinase kinase 4)
- GBE1 (1,4-alpha-glucan branching enzyme 1)
- RBM39 (RNA binding motif protein 39)
- SND1 (staphylococcal nuclease and tudor domain containing 1)
- HDAC8 (histone deacetylase 8)
- DST (dystonin)
- AP3B1 (adaptor related protein complex 3 subunit beta 1)
- PTMA (prothymosin alpha)
- EPS8 (EGFR pathway substrate 8, signaling adaptor)
- VMP1 (vacuole membrane protein 1)
- TCF7L2 (transcription factor 7 like 2)
- ARIH1 (ariadne RBR E3 ubiquitin protein ligase 1)
- RPL35A (ribosomal protein L35a)
- OSBPL8 (oxysterol binding protein like 8)
- PLOD2 (procollagen-lysine,2-oxoglutarate 5-dioxygenase 2)
- RAD51B (RAD51 paralog B)
- MMAB (metabolism of cobalamin associated B)
- CDKAL1 (CDKAL1 threonylcarbamoyladenosine tRNA methylthiotransferase)
- DSCAM (DS cell adhesion molecule)
- FN1 (fibronectin 1)
- NAMPT (nicotinamide phosphoribosyltransferase)
- TNKS (tankyrase)
- TMEM165 (transmembrane protein 165)
- RERE (arginine-glutamic acid dipeptide repeats)
- KMT2E (lysine methyltransferase 2E (inactive))
- LPP (LIM domain containing preferred translocation partner in lipoma)
- ATXN1 (ataxin 1)
- ESYT2 (extended synaptotagmin 2)
- HSP90B1 (heat shock protein 90 beta family member 1)
- SQSTM1 (sequestosome 1)
- SEC31A (SEC31 homolog A, COPII component)
- EIF1 (eukaryotic translation initiation factor 1)
- NCOA3 (nuclear receptor coactivator 3)
- P4HB (prolyl 4-hydroxylase subunit beta)
- VPS13B (vacuolar protein sorting 13 homolog B)
- FNIP1 (folliculin interacting protein 1)
- SCFD1 (sec1 family domain containing 1)
- FAF1 (Fas associated factor 1)
- ANKRD28 (ankyrin repeat domain 28)
- KMT2C (lysine methyltransferase 2C)
- RAB1A (RAB1A, member RAS oncogene family)
- RPL11 (ribosomal protein L11)
- MCL1 (MCL1 apoptosis regulator, BCL2 family member)
- H3-3B (H3.3 histone B)
- PSD3 (pleckstrin and Sec7 domain containing 3)
- FTL (ferritin light chain)
- HLA-B (major histocompatibility complex, class I, B)
- ARL15 (ARF like GTPase 15)
- ERC2 (ELKS/RAB6-interacting/CAST family member 2)
- HSP90AA1 (heat shock protein 90 alpha family class A member 1)
- EGFR (epidermal growth factor receptor)
- ASH1L (ASH1 like histone lysine methyltransferase)
- IGFBP3 (insulin like growth factor binding protein 3)
- GNAS (GNAS complex locus)
- LRBA (LPS responsive beige-like anchor protein)
- AKAP12 (A-kinase anchoring protein 12)
- NF1 (neurofibromin 1)
- GOLGB1 (golgin B1)
- TMSB4X (thymosin beta 4 X-linked)
- RPL19 (ribosomal protein L19)
- ARID1B (AT-rich interaction domain 1B)
- ERBIN (erbb2 interacting protein)
- TAS2R14 (taste 2 receptor member 14)
- NDRG1 (N-myc downstream regulated 1)
- TANC2 (tetratricopeptide repeat, ankyrin repeat and coiled-coil containing 2)
- GOLGA4 (golgin A4)
- RPS6 (ribosomal protein S6)
- HNRNPC (heterogeneous nuclear ribonucleoprotein C)
- EXT1 (exostosin glycosyltransferase 1)
- DYRK1A (dual specificity tyrosine phosphorylation regulated kinase 1A)
- TPR (translocated promoter region, nuclear basket protein)
- USP34 (ubiquitin specific peptidase 34)
- QKI (QKI, KH domain containing RNA binding)
- MYO1E (myosin IE)
- HERC4 (HECT and RLD domain containing E3 ubiquitin protein ligase 4)
- ERO1A (endoplasmic reticulum oxidoreductase 1 alpha)
- HSP90AB1 (heat shock protein 90 alpha family class B member 1)
- CCNI (cyclin I)
- COL5A2 (collagen type V alpha 2 chain)
- BIRC6 (baculoviral IAP repeat containing 6)
- BBX (BBX high mobility group box domain containing)

Decreased expression (100):
FLNB, HSPA5, VGF, PHLDB2, DTNA, INHBA, RBPJ, MBNL2, FOXP1, PPFIBP1, TBC1D5, ALCAM, DOCK4, APBB2, DNAJC5, PDE10A, IQGAP1, MYCBP2, CALU, NRIP1, PRRC2C, PKM, RPS19, TBC1D8, NGLY1,
FAM13A, PALM2AKAP2, TAF15, PDCD6IP, EIF3E, ACTG1, MATR3, RNF145, HILPDA, POLR2A, HOOK2, S100A6, ANKRD11, PTK2, MKLN1, AHNAK, S100A10, PICALM, SMYD3, YBX1, YWHAZ, ARHGAP21, PDPK1, CD44, PRKCA,
RICTOR, JARID2, ANKHD1, MEIS2, LRRFIP1, HIF1A, CDCP1, POTEF, TRIO, ARFGEF2, NAP1L1, AFF4, MDM2, UBE2D3, HELZ, TEAD1, OGA, DLG1, TMSB10, ADARB1, PDE8A, PUM1, KPNB1, CEP170, PDIA4,
ITCH, NAV1, TSC22D2, CTNNA1, WAC, PTPRJ, FNDC3A, RPL32, ZNF292, PARD3, HMGA2, KDM2A, TM4SF1, MED13, EEF2, UACA, RASA3, RAP1B, ZFP36L1, MAP4, PABPC1, BAZ2B, CSNK1A1, FNDC3B, RPS8
